Organism: Homo sapiens
Source: Harmonizome dataset Tahoe Therapeutics Tahoe 100M Perturbation Atlas
Set type: drug perturbation
Association: gene-drug perturbation associations by differential expression of gene following drug perturbation
Measurement: gene expression by RNA-seq

Increased expression (100):
- DST (dystonin)
- ZNF292 (zinc finger protein 292)
- TSC22D2 (TSC22 domain family member 2)
- CADM2 (cell adhesion molecule 2)
- THBS1 (thrombospondin 1)
- COL11A1 (collagen type XI alpha 1 chain)
- ZFAND3 (zinc finger AN1-type containing 3)
- COL5A2 (collagen type V alpha 2 chain)
- NCKAP1 (NCK associated protein 1)
- PDGFC (platelet derived growth factor C)
- ANKRD33B (ankyrin repeat domain 33B)
- HNRNPA2B1 (heterogeneous nuclear ribonucleoprotein A2/B1)
- HSP90AB1 (heat shock protein 90 alpha family class B member 1)
- WDR43 (WD repeat domain 43)
- PABPC1 (poly(A) binding protein cytoplasmic 1)
- COL3A1 (collagen type III alpha 1 chain)
- PEG10 (paternally expressed 10)
- HNRNPA1 (heterogeneous nuclear ribonucleoprotein A1)
- ITGAV (integrin subunit alpha V)
- HNRNPU (heterogeneous nuclear ribonucleoprotein U)
- YES1 (YES proto-oncogene 1, Src family tyrosine kinase)
- LAMC1 (laminin subunit gamma 1)
- MKLN1 (muskelin 1)
- CALR (calreticulin)
- HDAC9 (histone deacetylase 9)
- USP3 (ubiquitin specific peptidase 3)
- RERE (arginine-glutamic acid dipeptide repeats)
- DNAJC5 (DnaJ heat shock protein family (Hsp40) member C5)
- RPL5 (ribosomal protein L5)
- ENAH (ENAH actin regulator)
- EEF1A1 (eukaryotic translation elongation factor 1 alpha 1)
- IGF1R (insulin like growth factor 1 receptor)
- FUBP1 (far upstream element binding protein 1)
- RHEB (Ras homolog, mTORC1 binding)
- PDE4D (phosphodiesterase 4D)
- LUC7L3 (LUC7 like 3 pre-mRNA splicing factor)
- HNRNPA3 (heterogeneous nuclear ribonucleoprotein A3)
- PPP1R12A (protein phosphatase 1 regulatory subunit 12A)
- PUM2 (pumilio RNA binding family member 2)
- SEMA3A (semaphorin 3A)
- RYBP (RING1 and YY1 binding protein)
- ELF2 (E74 like ETS transcription factor 2)
- HSPA9 (heat shock protein family A (Hsp70) member 9)
- ADAM9 (ADAM metallopeptidase domain 9)
- MEMO1 (mediator of cell motility 1)
- HNRNPH3 (heterogeneous nuclear ribonucleoprotein H3)
- SET (SET nuclear proto-oncogene)
- PUM1 (pumilio RNA binding family member 1)
- BCLAF1 (BCL2 associated transcription factor 1)
- MYH9 (myosin heavy chain 9)
- PSMA6 (proteasome 20S subunit alpha 6)
- PRRC2C (proline rich coiled-coil 2C)
- PDS5B (PDS5 cohesin associated factor B)
- OSBPL8 (oxysterol binding protein like 8)
- KMT2C (lysine methyltransferase 2C)
- KMT2E (lysine methyltransferase 2E (inactive))
- RAPGEF2 (Rap guanine nucleotide exchange factor 2)
- CDC73 (cell division cycle 73)
- CCDC88A (coiled-coil and HOOK domain protein 88A)
- PDIA6 (protein disulfide isomerase family A member 6)
- NAMPT (nicotinamide phosphoribosyltransferase)
- PTP4A2 (protein tyrosine phosphatase 4A2)
- MCTP1 (multiple C2 and transmembrane domain containing 1)
- SPTBN1 (spectrin beta, non-erythrocytic 1)
- EPB41L2 (erythrocyte membrane protein band 4.1 like 2)
- RPS12 (ribosomal protein S12)
- NFAT5 (nuclear factor of activated T cells 5)
- CCN2 (cellular communication network factor 2)
- HNRNPDL (heterogeneous nuclear ribonucleoprotein D like)
- RBM33 (RNA binding motif protein 33)
- CFL2 (cofilin 2)
- ANKRD12 (ankyrin repeat domain 12)
- MYO10 (myosin X)
- APP (amyloid beta precursor protein)
- SUPT5H (SPT5 homolog, DSIF elongation factor subunit)
- SLC38A2 (solute carrier family 38 member 2)
- RAD23B (RAD23 nucleotide excision repair protein B)
- AGO3 (argonaute RISC catalytic component 3)
- UPP1 (uridine phosphorylase 1)
- QKI (QKI, KH domain containing RNA binding)
- KLF7 (KLF transcription factor 7)
- UBE2D3 (ubiquitin conjugating enzyme E2 D3)
- YWHAE (tyrosine 3-monooxygenase/tryptophan 5-monooxygenase activation protein epsilon)
- TPM3 (tropomyosin 3)
- ZNF207 (zinc finger protein 207)
- MTF2 (metal response element binding transcription factor 2)
- ZEB2 (zinc finger E-box binding homeobox 2)
- RPL23 (ribosomal protein L23)
- CCNL1 (cyclin L1)
- NAP1L1 (nucleosome assembly protein 1 like 1)
- SYT1 (synaptotagmin 1)
- SEMA3E (semaphorin 3E)
- PNN (pinin, desmosome associated protein)
- POLR2B (RNA polymerase II subunit B)
- GPBP1 (GC-rich promoter binding protein 1)
- ANKRD11 (ankyrin repeat domain 11)
- XPR1 (xenotropic and polytropic retrovirus receptor 1)
- CSDE1 (cold shock domain containing E1)
- SRRM2 (serine/arginine repetitive matrix 2)
- COLEC11 (collectin subfamily member 11)

Decreased expression (100):
CDH10 GAPDH VIM CDH6 PCDH9 ERBB4 HSP90B1 RPS6 MARCKS PARD3B ACTG1 HSPA5 RALGAPA1 HSP90AA1 IRF2BP2 PRELID2 PHIP RPLP1 GOLGA4 CTNNA2 TAS2R14 GNAS TENM3 CENPF MAP4
MRPS6 CAVIN1 MT2A THOC2 SIPA1L3 RPLP0 CDH4 PPDPF MT1E ADGRL2 TPT1 RPS8 WSB1 SREBF2 CDH19 XPO1 ZCCHC7 NFIA AHNAK INTS6 ESYT2 FTL DOCK7 MT1X LRRC4C
ATXN2 PAFAH1B1 TUT4 WNK1 ZNF638 RSF1 RAD51B TMSB4X TUBA1B HDLBP RPS24 HSPB1 BACH2 EIF4G3 MDK WASF2 OXSR1 MED13L ARID2 ZMYM4 EMP1 NEBL SRP54 RABGEF1 HMGB1
SLC44A5 TTC3 CDIN1 PDIA3 NPR2 IARS1 SNX6 RCOR1 S100A10 RPL28 DLG1 NALF1 UBB PLEKHA5 ERC2 PTGES3 RASAL2 TBL1X RIGI SLC2A3 SKIL COPA ZMYM2 BPTF YWHAZ

Gene list: Chlorhexidine (diacetate)_NCI-H661
Chlorhexidine (diacetate) perturbation in NCI-H661 cell line (Tahoe Therapeutics)
